Gene set: BRD-K16496140
Species: Homo sapiens
Database: Harmonizome dataset LINCS L1000 CMAP Chemical Perturbation Consensus Signatures
Set type: small molecule perturbation
Association: gene-small molecule associations by differential expression of gene following small molecule perturbation
Measurement: gene expression by L1000 assay

Increased expression (141):
- NOSIP (nitric oxide synthase interacting protein)
- ACOT7 (acyl-CoA thioesterase 7)
- NAT1 (N-acetyltransferase 1)
- FAM53C (family with sequence similarity 53 member C)
- CADM3 (cell adhesion molecule 3)
- CDC25C (cell division cycle 25C)
- IP6K2 (inositol hexakisphosphate kinase 2)
- SDF2 (stromal cell derived factor 2)
- SPINK4 (serine peptidase inhibitor Kazal type 4)
- AK1 (adenylate kinase 1)
- ZDHHC3 (zDHHC palmitoyltransferase 3)
- IFT20 (intraflagellar transport 20)
- DCXR (dicarbonyl and L-xylulose reductase)
- CCNA1 (cyclin A1)
- TOR1B (torsin family 1 member B)
- ATOH1 (atonal bHLH transcription factor 1)
- AAMDC (adipogenesis associated Mth938 domain containing)
- PEBP1 (phosphatidylethanolamine binding protein 1)
- KIF20A (kinesin family member 20A)
- SYP (synaptophysin)
- BLCAP (BLCAP apoptosis inducing factor)
- CLU (clusterin)
- EIF4EBP2 (eukaryotic translation initiation factor 4E binding protein 2)
- SMPD1 (sphingomyelin phosphodiesterase 1)
- ALAS1 (5'-aminolevulinate synthase 1)
- ATP5IF1 (ATP synthase inhibitory factor subunit 1)
- OSER1 (oxidative stress responsive serine rich 1)
- WDCP (WD repeat and coiled coil containing)
- PHGDH (phosphoglycerate dehydrogenase)
- SARAF (store-operated calcium entry associated regulatory factor)
- RADX (RPA1 related single stranded DNA binding protein, X-linked)
- PPFIA3 (PPFI scaffold protein A3)
- SLC46A3 (solute carrier family 46 member 3)
- LMAN2 (lectin, mannose binding 2)
- VPS33A (VPS33A core subunit of CORVET and HOPS complexes)
- RAB4B (RAB4B, member RAS oncogene family)
- HEXIM1 (HEXIM P-TEFb complex subunit 1)
- LMAN2L (lectin, mannose binding 2 like)
- SORT1 (sortilin 1)
- NDUFB8 (NADH:ubiquinone oxidoreductase subunit B8)
- KPNA2 (karyopherin subunit alpha 2)
- SPC25 (SPC25 component of NDC80 kinetochore complex)
- CHCHD7 (coiled-coil-helix-coiled-coil-helix domain containing 7)
- CENPO (centromere protein O)
- SNRNP25 (small nuclear ribonucleoprotein U11/U12 subunit 25)
- RPS6KA2 (ribosomal protein S6 kinase A2)
- TDRD7 (tudor domain containing 7)
- GTF2B (general transcription factor IIB)
- ANKHD1 (ankyrin repeat and KH domain containing 1)
- LIN37 (lin-37 DREAM MuvB core complex component)
- MGST3 (microsomal glutathione S-transferase 3)
- CREG1 (cellular repressor of E1A stimulated genes 1)
- CDC23 (cell division cycle 23)
- TTK (TTK protein kinase)
- PTGDS (prostaglandin D2 synthase)
- WDR47 (WD repeat domain 47)
- FASTKD5 (FASTK mitochondrial RNA regulator 5)
- GOT1 (glutamic-oxaloacetic transaminase 1)
- NDUFB11 (NADH:ubiquinone oxidoreductase subunit B11)
- PTTG1 (PTTG1 regulator of sister chromatid separation, securin)
- ZFP36L2 (ZFP36 like 2 zinc finger CCCH-type)
- MACO1 (macoilin 1)
- SNAP29 (synaptosome associated protein 29)
- SNX6 (sorting nexin 6)
- SNIP1 (Smad nuclear interacting protein 1)
- SPRING1 (SREBF pathway regulator in golgi 1)
- KLHDC10 (kelch domain containing 10)
- POLB (DNA polymerase beta)
- ENPP4 (ectonucleotide pyrophosphatase/phosphodiesterase 4)
- SAP30L (SAP30 like)
- KATNA1 (katanin catalytic subunit A1)
- PPP1CC (protein phosphatase 1 catalytic subunit gamma)
- GPC4 (glypican 4)
- BAG4 (BAG cochaperone 4)
- PLA2G15 (phospholipase A2 group XV)
- CTH (cystathionine gamma-lyase)
- KLHL24 (kelch like family member 24)
- YPEL1 (yippee like 1)
- IFI27 (interferon alpha inducible protein 27)
- SPAG5 (sperm associated antigen 5)
- PCK1 (phosphoenolpyruvate carboxykinase 1)
- CDKN2D (cyclin dependent kinase inhibitor 2D)
- ABHD10 (abhydrolase domain containing 10, depalmitoylase)
- SEPTIN6 (septin 6)
- CDO1 (cysteine dioxygenase type 1)
- RALA (RAS like proto-oncogene A)
- ATP6AP1 (ATPase H+ transporting accessory protein 1)
- NCAPG (non-SMC condensin I complex subunit G)
- CDK5 (cyclin dependent kinase 5)
- NNAT (neuronatin)
- DIABLO (diablo IAP-binding mitochondrial protein)
- BUD31 (BUD31 spliceosome associated protein)
- FBLN5 (fibulin 5)
- FBXO3 (F-box protein 3)
- PPP6C (protein phosphatase 6 catalytic subunit)
- VAMP3 (vesicle associated membrane protein 3)
- ISCU (iron-sulfur cluster assembly enzyme)
- RMC1 (regulator of MON1-CCZ1)
- COX4I1 (cytochrome c oxidase subunit 4I1)
- CCDC15 (coiled-coil domain containing 15)
- FMO5 (flavin containing dimethylaniline monoxygenase 5)
- EMC3 (ER membrane protein complex subunit 3)
- TRAFD1 (TRAF-type zinc finger domain containing 1)
- PRPH (peripherin)
- HDAC1 (histone deacetylase 1)
- MMP10 (matrix metallopeptidase 10)
- GRN (granulin precursor)
- NAALAD2 (N-acetylated alpha-linked acidic dipeptidase 2)
- CORO1B (coronin 1B)
- ZNF394 (zinc finger protein 394)
- PRRC1 (proline rich coiled-coil 1)
- NSG2 (neuronal vesicle trafficking associated 2)
- TBPL1 (TATA-box binding protein like 1)
- PPP2R5A (protein phosphatase 2 regulatory subunit B'alpha)
- ASS1 (argininosuccinate synthase 1)
- SLC31A1 (solute carrier family 31 member 1)
- MAP1LC3B (microtubule associated protein 1 light chain 3 beta)
- IFI6 (interferon alpha inducible protein 6)
- MARCHF2 (membrane associated ring-CH-type finger 2)
- NTAN1 (N-terminal asparagine amidase)
- REEP1 (receptor accessory protein 1)
- TENM3 (teneurin transmembrane protein 3)
- COX6B1 (cytochrome c oxidase subunit 6B1)
- PAX3 (paired box 3)
- ACAP1 (ArfGAP with coiled-coil, ankyrin repeat and PH domains 1)
- ERP44 (endoplasmic reticulum protein 44)
- TUBA1C (tubulin alpha 1c)
- SNX11 (sorting nexin 11)
- APMAP (adipocyte plasma membrane associated protein)
- ARHGAP28 (Rho GTPase activating protein 28)
- TMEM106C (transmembrane protein 106C)
- ATP1A3 (ATPase Na+/K+ transporting subunit alpha 3)
- ENTPD7 (ectonucleoside triphosphate diphosphohydrolase 7)
- RAP1GAP (RAP1 GTPase activating protein)
- CACNA2D2 (calcium voltage-gated channel auxiliary subunit alpha2delta 2)
- DNM3 (dynamin 3)
- TSPYL2 (TSPY like 2)
- ATOX1 (antioxidant 1 copper chaperone)
- CLEC1B (C-type lectin domain family 1 member B)
- CHI3L1 (chitinase 3 like 1)
- HOXA5 (homeobox A5)

Decreased expression (167):
FHL2, MYC, IGF1R, LAMA5, ELK3, EPHA2, PHLDA1, SMAD3, KHNYN, SFN, IER3, KRT8, RRS1, ZNF239, FOSL1, CYREN, BCAR3, SINHCAF, GPRC5A, JADE2, FAM86B1, ADSS2, NEMF, ZNF33B, KCNN4,
DARS1, WDR74, PPIF, TLCD3A, NSMAF, PXN, SYNJ2, S100A2, ALDH3A1, NOTCH2NLA, ZNHIT6, ARF6, U2SURP, ITGA3, PUM3, PUS7, AXL, ABCC1, TMEM185B, RBM47, PKP3, GSDME, POLR3E, SMAGP, INPP1,
POLR1E, INSL4, NOL6, MICALL1, LAD1, IPO9, DCTD, NCF2, PCNX2, EEF2KMT, DDX19A, CA9, ANXA1, TSR1, CCDC91, WDR43, ZNF512B, MYO10, KRT7, PTPN12, INAVA, DUSP4, EYA2, NEAT1, ARID5B,
CTPS1, NR3C1, CEP68, PFAS, NOTCH3, IBTK, ATR, ORC2, JPT2, SERPINE1, IRAK1, PTPN3, SAV1, FAM86C1P, DVL1, SERPINB5, TIMM9, PALB2, NEIL1, UPK1B, SETD6, MCM3AP-AS1, SNRPE, RTN4, METTL1,
RIPOR1, TRIO, RAB25, REXO2, AMIGO2, TSEN2, PLAU, TMCO6, SLC35F2, SMYD5, SEC14L1, PUS1, KPNB1, SNUPN, SNAPC5, PPRC1, VEGFA, CAPN2, ETV4, MET, COA4, SETDB1, TNFRSF12A, MEAK7, SIRAL2,
PLEKHA6, CUL4A, SLC24A1, GNL3, PPP1R13L, CASP8, TRIM44, DCHS2, IL5, URB1, NLE1, RAD50, AKT3, ZNF334, DNAJC2, ADORA2B, DUSP5, LAMB3, PAQR4, DDX17, TJP1, EIF3J, EREG, MUS81, TFAP4,
OSBPL10, NCOR2, B4GALT6, ABCE1, PTPN9, MPZL2, ARAP3, MMACHC, ASPH, MAGEA3, HMGA1, KRIT1, PLPP2, LRFN4, GPR87, STATH, SCRN1
